Organism: Homo sapiens
Source: Harmonizome dataset Tahoe Therapeutics Tahoe 100M Perturbation Atlas
Set type: drug perturbation
Association: gene-drug perturbation associations by differential expression of gene following drug perturbation
Measurement: gene expression by RNA-seq

Increased expression (100):
HSP90AB1, PDIA4, CDC73, BHLHE40, KMT2E, LEF1, EGLN1, TMEM178B, ESYT2, P4HA1, NPM1, UBC, COG5, GBE1, NAMPT, ARL6IP1, COPA, RPL4, MRTFA, RBM33, CD109, PPFIBP1, GLS2, HIVEP2, RNF145,
EXOC4, INPP5F, UHMK1, ANO6, ARRDC3, EIF4G2, RO60, MGAT5, NAV2, EPS8, SPRED1, IFRD1, SLC5A3, ATP2B4, MACF1, SLC2A3, CTNNA1, NEK7, IL1RAP, ACSL3, NAV1, WASL, SETBP1, CCNL1, SAMTOR,
PEAK1, SRPK2, CNOT4, FBXO7, NHSL1, PLA2G4A, STOM, TPM3, APLP2, IGFBP3, PPP1R15A, KDM5B, AFDN, CHCHD3, DST, GOLGA4, SPAG9, CHD1, ZNF277, SEC24A, TMF1, VMP1, SUCO, TOP1, HELZ,
ZFP36, OSBPL8, DSCAM, CAMK2D, ARHGEF12, BRD2, FOSB, TNPO3, KDM7A, RAPGEF6, TRRAP, NOTCH2, MTERF1, EMP1, SRRM2, CNOT1, MIDEAS, TBCD, TANC1, CAMSAP2, EEF1A1, NEDD4L, MSN, RPL3, SENP6

Decreased expression (100):
- VGF (VGF nerve growth factor inducible)
- GAPDH (glyceraldehyde-3-phosphate dehydrogenase)
- IMMP2L (inner mitochondrial membrane peptidase subunit 2)
- IGFBP5 (insulin like growth factor binding protein 5)
- VIM (vimentin)
- NLGN1 (neuroligin 1)
- MAGI2 (membrane associated guanylate kinase, WW and PDZ domain containing 2)
- FN1 (fibronectin 1)
- SERPINE2 (serpin family E member 2)
- TMSB10 (thymosin beta 10)
- GPC6 (glypican 6)
- HLA-B (major histocompatibility complex, class I, B)
- SCD (stearoyl-CoA desaturase)
- S100A6 (S100 calcium binding protein A6)
- PTMA (prothymosin alpha)
- ACTG1 (actin gamma 1)
- IFI16 (interferon gamma inducible protein 16)
- DCT (dopachrome tautomerase)
- MACROD2 (mono-ADP ribosylhydrolase 2)
- ASPH (aspartate beta-hydroxylase)
- RPL35A (ribosomal protein L35a)
- FRMD4A (FERM domain containing 4A)
- GDF15 (growth differentiation factor 15)
- TPT1 (tumor protein, translationally-controlled 1)
- HSPA5 (heat shock protein family A (Hsp70) member 5)
- PGK1 (phosphoglycerate kinase 1)
- SCFD2 (sec1 family domain containing 2)
- NPC1 (NPC intracellular cholesterol transporter 1)
- BACE2 (beta-secretase 2)
- MDGA2 (MAM domain containing glycosylphosphatidylinositol anchor 2)
- NAV3 (neuron navigator 3)
- OXR1 (oxidation resistance 1)
- FTL (ferritin light chain)
- NUCKS1 (nuclear casein kinase and cyclin dependent kinase substrate 1)
- ZMYND8 (zinc finger MYND-type containing 8)
- PITPNC1 (phosphatidylinositol transfer protein cytoplasmic 1)
- FMN1 (formin 1)
- ARPC2 (actin related protein 2/3 complex subunit 2)
- TRIM2 (tripartite motif containing 2)
- PTTG1IP (PTTG1 interacting protein)
- RPLP1 (ribosomal protein lateral stalk subunit P1)
- CDK14 (cyclin dependent kinase 14)
- CD63 (CD63 molecule)
- CALD1 (caldesmon 1)
- ITPR1 (inositol 1,4,5-trisphosphate receptor type 1)
- GNAS (GNAS complex locus)
- TIMP3 (TIMP metallopeptidase inhibitor 3)
- TANC2 (tetratricopeptide repeat, ankyrin repeat and coiled-coil containing 2)
- PLCB1 (phospholipase C beta 1)
- ENO2 (enolase 2)
- TMTC2 (transmembrane O-mannosyltransferase targeting cadherins 2)
- AKAP12 (A-kinase anchoring protein 12)
- TNFRSF19 (TNF receptor superfamily member 19)
- RPL34 (ribosomal protein L34)
- PTPRD (protein tyrosine phosphatase receptor type D)
- MAML3 (mastermind like transcriptional coactivator 3)
- KIRREL1 (kirre like nephrin family adhesion molecule 1)
- EHBP1 (EH domain binding protein 1)
- HILPDA (hypoxia inducible lipid droplet associated)
- B2M (beta-2-microglobulin)
- RPS19 (ribosomal protein S19)
- PTCHD4 (patched domain containing 4)
- TPI1 (triosephosphate isomerase 1)
- IER3 (immediate early response 3)
- VDAC1 (voltage dependent anion channel 1)
- CTSD (cathepsin D)
- COL19A1 (collagen type XIX alpha 1 chain)
- LINGO2 (leucine rich repeat and Ig domain containing 2)
- WSB1 (WD repeat and SOCS box containing 1)
- NDRG1 (N-myc downstream regulated 1)
- RBMS3 (RNA binding motif single stranded interacting protein 3)
- GHR (growth hormone receptor)
- MTHFD1L (methylenetetrahydrofolate dehydrogenase (NADP+ dependent) 1 like)
- POTEF (POTE ankyrin domain family member F)
- PLOD1 (procollagen-lysine,2-oxoglutarate 5-dioxygenase 1)
- SPARC (secreted protein acidic and cysteine rich)
- TMEM158 (transmembrane protein 158)
- ENO1 (enolase 1)
- IGF2 (insulin like growth factor 2)
- NPAS2 (neuronal PAS domain protein 2)
- HLA-A (major histocompatibility complex, class I, A)
- SLC25A36 (solute carrier family 25 member 36)
- S100A9 (S100 calcium binding protein A9)
- DCBLD2 (discoidin, CUB and LCCL domain containing 2)
- PDE10A (phosphodiesterase 10A)
- RUNX1 (RUNX family transcription factor 1)
- SFTPA2 (surfactant protein A2)
- HSP90B1 (heat shock protein 90 beta family member 1)
- RPS24 (ribosomal protein S24)
- TNNC1 (troponin C1, slow skeletal and cardiac type)
- FBXL7 (F-box and leucine rich repeat protein 7)
- PTPRF (protein tyrosine phosphatase receptor type F)
- CALR (calreticulin)
- LMNA (lamin A/C)
- ZNF704 (zinc finger protein 704)
- IFI6 (interferon alpha inducible protein 6)
- TAGLN2 (transgelin 2)
- RPL31 (ribosomal protein L31)
- MTDH (metadherin)
- SOX5 (SRY-box transcription factor 5)

Gene list: Belumosudil (mesylate)_C32
Belumosudil (mesylate) perturbation in C32 cell line (Tahoe Therapeutics)
